Organism: Homo sapiens
Source: DSigDB
Evidence: expression signature from Connectivity Map microarrays

Down in HL60 cells (11):
ATP6V0E1 IDH3A LRRC23 MFN1 NFATC3 PTP4A3 RPL13P5 TCF4 TRMT2B TTC38 UPF3A

Up in HL60 cells (6):
- DNAJB12 (DnaJ heat shock protein family (Hsp40) member B12)
- GOLIM4 (golgi integral membrane protein 4)
- GP1BB (glycoprotein Ib platelet subunit beta)
- SEPT5-GP1BB (SEPT5-GP1BB readthrough)
- SEPTIN5 (septin 5)
- SERINC2 (serine incorporator 2)

Up in PC3 cells (23):
- DDX60 (DExD/H-box helicase 60)
- HERC6 (HECT and RLD domain containing E3 ubiquitin protein ligase family member 6)
- IFI27 (interferon alpha inducible protein 27)
- IFI44 (interferon induced protein 44)
- IFI44L (interferon induced protein 44 like)
- IFI6 (interferon alpha inducible protein 6)
- IFIH1 (interferon induced with helicase C domain 1)
- IFIT1 (interferon induced protein with tetratricopeptide repeats 1)
- IFITM1 (interferon induced transmembrane protein 1)
- IFITM2 (interferon induced transmembrane protein 2)
- IRF9 (interferon regulatory factor 9)
- MX1 (MX dynamin like GTPase 1)
- MX2 (MX dynamin like GTPase 2)
- OAS1 (2'-5'-oligoadenylate synthetase 1)
- OAS2 (2'-5'-oligoadenylate synthetase 2)
- OAS3 (2'-5'-oligoadenylate synthetase 3)
- OASL (2'-5'-oligoadenylate synthetase like)
- PLSCR1 (phospholipid scramblase 1)
- RSAD2 (radical S-adenosyl methionine domain containing 2)
- SP110 (SP110 nuclear body protein)
- STAT1 (signal transducer and activator of transcription 1)
- USP18 (ubiquitin specific peptidase 18)
- ZNF286A (zinc finger protein 286A)

Compound: acetohexamide
